Akba Regulates Mrna Epidermis GSE112248 1
Mus musculus, Enrichr library RNAseq Automatic GEO Signatures Mouse

Study: GSE112248
Set type: genes differentially expressed between conditions of a GEO RNA-seq study

Up-regulated or higher (250):
Gm4791, Tanc1, Xrra1, Heph, Ldah, Pcdhga8, Sdr16c5, Lratd1, Cdkn2b, Kyat3, Cd207, Gata6, Klf1, Ankrd23, Kctd15, Cep15, Cirsr, Mnmip1, Angel1, Mims2, Map1lc3a, Entrep1, Pdcd4, Gm13071, Tstd1,
Commd10, Pex11a, Aldh4a1, Skint4, Gpc2, Pls1, Slc2a12, Bbox1, Cyp4f37, Ttll10, Ybx2, Slc68a1, Pnkd, Abcd3, Krt23, Rab40b, Sphk2, Adck5, Trpv6, Gstt3, Rdm1, Insig2, Myo6, Clmb, Skint9,
Abca3, Btbd16, Paqr7, Crygn, Wdr45, Fut2b, Serpinb7, Iqcg, Spice1, Il20ra, Ank, Optc, Klhdc8b, Art4, Selenbp2, Arhgap24, Extl1, Ccdc136, Aldh3a1, Abca5, Ms4a10, Camsap3, Scrn2, Pou2f3, Rac3,
Paqr5, Slco3a1, Cdkn1b, Nupr1, Padi1, Igsf9, Tap1, Gjb5, Gjb4, Dusp26, Cyp2b19, Egr2, Gan, Mt4, Slc46a1, Dgcr6, Ddr1, Lmo1, Hlf, Smco3, Agpat5, Krt77, Hnrnph3, Paqr8, Gjb3,
Scin, Nipal3, Mks1, Plxna3, Ifnlr1, Mturn, Chl1, Rcbtb2, H2-Q10, 2610008E11Rik, Adh1, Pgap4, Ccl27a, Lrrtm4, Faah, Ephb6, Krt15, Pex3, Tmprss7, Ift70b, Acrbp, 4933427G23Rik, Fbxo6, Scgb1b27, Efcab15,
Pdzd2, Cdk5rap1, Calcoco1, Hsd17b14, Mab21l4, Abtb1, Iftap, Slc4a9, Ano9, Phf24, Flg2, Aff3, Rab3b, Tmem177, Phtf1, Lpcat2, Mpst, Cttnbp2, Zfp773, Sgpl1, Lefty1, Mill1, Cnst, Ypel2, BC064078,
Akr1e1, Cstpp1, Serpinb1c, Gm17546, Tfap2e, Ache, Sowaha, Mpc2, Rp9, Susd2, Fads6, Dnase2a, Skint2, Plscr4, Phyhip, Adh7, Arl4a, Csprs, Tmc3, Pir, Padi2, Acbd4, Trp53inp2, Ankrd31, Tmem184a,
Slc12a2, Nop53, Efna4, Thap3, Ocln, Hdac11, Serpinb6e, Gm12736, Ldaf1, Sectm1b, Exd2, Echs1, Guca2a, Aldh3a2, Mesp1, Chst3, Spsb2, Phospho1, Sack1e, Klhdc1, Cst6, Hs3st6, Pkib, Capns2, Arvcf,
Cyp2w1, Cib2, Decr2, Stard6, Oxtr, Hoxc4, Dsg1c, Gpcpd1, Arhgef26, Eps8l3, Id4, Serhl, Arrdc2, Pak3, Pik3cb, Serpina3b, Cmtm8, Rnf227, Cldn1, Tmco6, Tjp3, Nebl, Fxyd3, Kxd1, Cobl,
Camta1, Muc15, Miso1, Ago4, Sh3yl1, Anxa9, Cbx7, Ikzf2, Tlcd1, Skint7, Gal3st1, Cys1, Rec8, Ttc7, Sprr4, Ell3, P2rx2, C1qtnf4, Slc46a2, Gng4, Ssbp2, Csn2, Zfand1, D7Ertd443e, Pla2g3

Down-regulated or lower (250):
A530064D06RIK, Abl2, Adam9, Adamtsl2, Adgrd1, Adm, Adm2, AI607873, Aqp1, Arid5a, Arsi, B4galt1, B4galt5, Baz1a, Bcat1, Bcl3, Bfsp1, Bltp3b, C5ar1, Cadm4, Calr, Camsap2, Capn2, Ccdc88b, Ccl12,
Ccr1, Ccr5, Cd14, Cd163, Cd300ld, Cd300ld3, Cd38, Cd53, Cd81, Cfp, Chrna4, Chrnb3, Clec4n, Cmah, Cotl1, Creld2, Crem, Crispld2, Csf2rb, Ctla2a, Cxcl1, Cyrib, Cyyr1, Disp2, Dnajb9,
Dram1, Dysf, Eeig2, Efemp2, Efhd2, Eln, Entpd1, Entpd7, Erdr1x, Fam107a, Fbn1, Fcgr1, Fcgr2b, Fcgr3, Fermt3, Flt1, Fn1, Fos, Fosb, Fpr1, Fpr2, Fscn1, Fscn2, Fyb1, Galnt16,
Galnt17, Gdap2, Gfpt1, Gja5, Gjb1, Gjb2, Gjb6, Gk, Gm11400, Gm11847, Gm15280, Gnl3, Gpr132, Gpr171, Gpr176, Gpr35, Gpr65, Grin1, Has2, Heg1, Hhipl1, Hif1a, Hk2, Hp, Hsp90b1,
Hspa5, Htr1b, Htt, Hyou1, Ifi204, Il10ra, Impdh1, Inpp5d, Itga5, Itgam, Itgb1, Jak3, Katnal2, Elk3, Klf7, Krt90, Laptm5, Lce3a, Lce3c, Lce3d, Lce3e, Lce3f, Lgmn, Lilrb4a, Limk1,
Lman1, Loxl1, Loxl2, Lrg1, Lyn, Man1c1, Map1a, Marchf1, Mat2a, Mcfd2, Mmp9, Mrc1, Ms4a4a, Ms4a6b, Ms4a6c, Ms4a6d, Msr1, Nav1, Ncf1, Nod2, Nos3, Nppb, Nr4a1, Nrip1, Nrros,
Ntrk2, Nxpe5, Oas2, Osmr, P2rx1, Pcdhgc3, Pcsk5, Pde4d, Pdia4, Pdia6, Pgam1-ps2, Pgap6, Phlda1, Pik3r5, Pira2, Pirb, Pla2g4d, Pla2g7, Plat, Plcl2, Prg4, Prmt2ip, Procr, Prune2, Pwp1,
Rab11fip5, Rab31, Rab3il1, Rasgrp4, Rassf2, Rhoj, Rnf24, Rock2, RP24-560O24.2, S1pr1, Samhd1, Sdcbp, Sec24d, Sema6b, Sh3pxd2b, Skic3, Slc19a1, Gda, Slc25a24, Slc25a37, Slc38a12, Slc4a7, Slc7a11, Slco1a7, Slfn1,
Slfn10, Slfn5, Snx20, Snx8, Sod3, Xdh, Spi1, Spink7, Spon2, Sprr1b, Sprr2d, Sprr2e, Sprr2g, Sprr2h, Sprr2i, Sprr3, Srgn, Srm, Stard8, Stat4, Stc2, Susd1, Syk, Tacr1, Tcf23,
Tcirg1, Tent5b, Tinagl1, Tiparp, Tirap, Tlr13, Tlr4, Tlr8, Tmem252, Tmprss11a, Tnfrsf1b, Tnfrsf23, Traf3, Trim30a, Trim8, Tspan3, Uggt1, Uox, Urah, Urb2, Usp31, Vcam1, Vsir, Wdr3, Xpo4
